Gene list: levomepromazine-4723
Species: Homo sapiens
Database: Harmonizome dataset CMAP Signatures of Differentially Expressed Genes for Small Molecules
Set type: small molecule perturbation
Association: gene-small molecule associations by differential expression of gene following small molecule perturbation
Measurement: gene expression by microarray

Increased expression (99):
BLTP1, GRB10, KLHL24, TEX14, ZNF606, RAB11B, TMPRSS4, FUT9, RAPGEF1, HLA-DMA, ZFHX2, MMP16, NCKIPSD, APOE, CYP26A1, CCNG2, CTBS, FAS, DIXDC1, SLC34A2, VPS13D, PATZ1, CSF1, KMO, RPS3A,
VEZT, PBXIP1, C11orf16, IL5RA, EIF4G2, ANKH, BMP1, DNA2, KCNMA1, CFLAR, GIT2, COL5A1, C1QL1, SAP30, PLEKHB1, EFNB3, LAMA4, INCENP, MAFF, SOAT1, RASAL2, KDM5A, RPGR, PCNX1, SCAND2P,
LGALS8, QKI, TRA, PCDHGB5, HSP90B1, PHF20, SRD5A3, CEMIP, SLPI, NME5, CREM, ITIH2, BTG2, BHLHE40, GULP1, FLCN, LAMP1, GAS7, KCNJ3, KAT5, ONECUT2, ZSWIM1, MMP3, RNGTT, TAF6L,
C10orf95, DDIT4, KCTD7, PLA2G4C, DPP4, NFKBIL1, KLF2, RDH8, ANGEL2, IL1B, IMPG1, HIF3A, UBTD1, HLA-DRB6, BLTP3B, GAD2, CRYBB2P1, ARTN, VWA5A, RNF19A, BDKRB2, PRKCH, FDPS, PPARG

Decreased expression (97):
ACADSB, ACBD4, ADAM23, AGMAT, ALS2CL, ARHGEF17, ARID3B, CACNA1H, CD79A, CD79B, CDHR2, CDK6, CDON, CENPO, CLBA1, CLCN6, CPNE7, CPTP, CSF1R, CTIF, DNALI1, DOC2A, DUSP8, ERN2, ETV4,
FAM184A, FBXW4P1, FBXW7, FKBP10, GLI3, GNA14, H2AC15, H2BC15, H2BC17, HAMP, HDAC4, HNRNPA3P1, HOXA6, IKBKE, IL12B, IL2, ITGB7, KCNF1, KCNN1, KIF21B, KLHL26, KRT14, LRP3, MAP1S, MTA2,
MYLK, NEUROD1, NEUROD4, NFE2L3, NLRX1, NOCT, NOL10, NPR3, NUP62CL, OPA3, PAIP2B, PARPBP, PCOTH, PDE12, PDE6B, PGPEP1, PIGN, PIM1, PPP1R2C, PRKACG, PRSS53, RASSF1, REM1, RHOBTB2, RNF121,
RNPEPL1, RPAP1, RUSC2, S100A2, SAYSD1, SERGEF, SNTA1, SPINK5, SPTLC3, STAG3L1, STEAP4, SYNC, TFAP4, TICAM1, TMC5, TMEM121, TMEM8B, TTLL1, TUBB2B, ZNF480, ZNF701, ZNF747
